CPC006 HCC515 24H-BRD-K49371609-0.09
Homo sapiens, Enrichr library LINCS L1000 Chem Pert

Set type: genes differentially expressed after treatment with a drug or compound
Resource: https://clue.io/

Up-regulated or higher (112):
ACTL6B, ADCY2, ALDH3A2, ANGPT2, ANP32A, AP1M2, ARF6, ASPH, ASRGL1, ATF4, AVEN, BCL7C, BMP15, BOP1, C2, C2CD5, C5, CA12, CALM1, CAPN10, CASP7, CCDC30, CCL25, CCND2, CCNG2,
CD40, CDC25B, CDH3, CDHR1, CEP76, CHCHD7, CHRNA4, CHRNA9, COL8A2, COPS8, CPD, CROCC, CYP2J2, CYP51A1, DCAF10, DCAF11, DDB1, DGAT1, DICER1, DNAJC22, DPT, DRD2, DYNC2LI1, EEF1D, EHD2,
ENOX2, EPHA3, ERLIN1, FAM13B, FBLN2, FOXO3, FRY, FTSJ1, GOLGA1, GRID2, GRIN2A, GTPBP1, H2BC4, HINT1, HSD17B11, HSPA13, HUNK, HUS1, ITGAE, IVNS1ABP, JUN, KAT6A, KDM3A, LY75, MALT1,
NFATC4, NPR1, ODR4, OXA1L, P4HA2, PAX4, PIGB, PLCE1, PLEKHH3, POLR1HASP, PPARG, PRDM2, PTPN21, PTPRC, RBCK1, RHO, RPL23AP7, RRP8, SH3BP5, SLC25A46, SNCA, TBC1D31, TRIM13, TSC22D3, URI1,
WFDC8, ZNF451, ZNF839, ZNF84, ZNF93, ZNHIT1, ZNRF4, ZP2, ZPBP, ZRSR2, ZZEF1, ZZZ3

Down-regulated or lower (101):
CPNE6, GCAT, ARID4B, CTR9, ADRA1A, ACSBG1, COPS8, ADGRB3, PXN, QTGAL, ATP2C1, APOC1, ATP2A3, PPP2R2D, ADGRV1, NR0B2, TRAPPC6A, AKR7A3, PLS1, GLRX, B4GALT2, CD84, CRB1, ABCC3, DUSP7,
COL4A3, ARPP19, CD63, AKTIP, PPID, PTPN13, GOLGB1, MPP3, FUBP1, CMPK1, COMMD4, IL27RA, KCNK15, EFCAB11, HUS1, PLXND1, EPAS1, LAMA3, MARS1, ABCC8, ZNF148, TSPAN3, ASPHD1, ATP5PD, ACSL5,
BID, ATP6V0A1, SNHG20, CDH4, LILRB3, ASGR1, ACTL8, ARHGAP26, AURKA, CSPG4, CPNE3, GABRA4, ZFAND5, MAPRE3, MGRN1, BECN1, IFI44L, RPS6KA1, CLEC1B, CYP2R1, IER3IP1, CCDC144A, ISG20L2, BLCAP, EIF1AX,
CSNK1G1, RANBP3, NOX5, ALDOA, CNOT8, DYRK1B, APPBP2, NR0B1, LONP2, SGF29, DNASE2, RETREG2, TUBB6, IL16, LHCGR, CCNC, RASA1, CHD5, H1-1, IL17RC, PRR5, CREBBP, DUSP4, ABR, ANK2,
CDC42
